CPC014 A375 6H-BRD-K64857848-10.0
Homo sapiens, Enrichr library LINCS L1000 Chem Pert

Set type: genes differentially expressed after treatment with a drug or compound
Resource: https://clue.io/

Up-regulated or higher (47):
NRTN, NOX1, NUMB, COMT, APOE, CREB1, DPYSL4, CFH, WWC2, APBA1, ATP6V0E1, DSG2, CAPN9, APOC4, NAXD, JMJD7, PSMC6, PSMG1, DIAPH2-AS1, HHEX, DVL3, ADRA1A, NPM1, ATOSB, CREBL2,
KAT6B, ZNF821, MAMLD1, ZNF91, GULP1, DSCR4, ZNF83, ZNF862, NR0B2, NRSN2, ARFRP1, ACO2, CRISP1, VEGFA, NR0B1, H2AC11, DPYD, GNAQ, P4HA2, CLEC16A, BLTP1, CYP2A7

Down-regulated or lower (45):
ALX3 ANXA2P1 ATXN1 BABAM2 NPRL2 EIF5A PKLR MSH6 ANKRD2 ARHGAP33 BET1 AKAP13 ADD3 FAM120A EVA1B CPNE6 CLEC7A RPL18 PCM1 SOX11 GYG2 BRD3OS ATF7IP FOXG1 POP4
GYS1 PGRMC1 MTCL1 AKT1 PTPN1 RAB11FIP2 CA14 H3C8 TRPM3 EPRS1 ALDH18A1 LHCGR SNHG20 CDKN2D ARHGAP32 ATP6V0C CACNA1A PTPRJ EIF2S1 ABCA1
